Gene set: PRPSAP1
Organism: Homo sapiens
Source: Harmonizome dataset CM4AI KOLF21J CRISPRi Gene Perturbation Atlas
Set type: gene perturbation
Association: gene-gene perturbation associations by differential expression of gene A following perturbation of gene B
Measurement: gene expression by RNA-seq
phosphoribosyl pyrophosphate synthetase-associated protein 1.  (NCBI Entrez Gene Database, 5635)

Increased expression (241):
OR8D4 SPACDR NME8 DEFB131B IL5RA RASSF10 CCL27 MBLAC1 CFHR3 AKNAD1 ITGA10 SLCO2B1 SRGN ARHGAP36 SUSD2 C1orf105 RHOJ IKZF3 PADI1 TGM4 ALLC TEX26 C10orf90 CNR1 TMEM179
MAPK8IP2 PTCRA NPFF ATP13A4 MYORG TMEM271 CACNG2 ASAH2 CLDN24 CDSN TRIM31 PRR4 GFI1 UNC45B SPDYC KCNMB1 GABRA6 GRIA2 ADH1C DMRTC1B GBP4 MYOC MT4 F2 ARSH
SLC22A7 ITIH6 MPP4 CYP7A1 PRG4 OR51M1 SP6 PRDM12 TAS2R10 RAB6D CLDN14 SQOR EIF2S3B CES4A MYL10 LYVE1 SLC15A4 HBA1 GPR35 ROBO4 SLC26A9 MS4A4A CARD16 TNFRSF13B FOLR1
XPNPEP2 LY6H TBC1D3L PIGR P2RY2 THPO TAF9B ACOT1 DMP1 CD300LF SERPINA11 UCP1 ST6GALNAC1 CREB3L3 C1QTNF8 TBX4 IL5 C1orf162 TBX18 NCF1 LTB4R2 SCRT2 TMPRSS6 CRB1 ABCC11
NANOS2 SERPINA10 CCDC17 HRG MAGEA2B WFDC8 ADAM2 SERINC4 SPATA3 APBB1IP IL40 KCNN4 ANKRD20A1 H3C13 H4C14 AQP8 AKR1B15 H2BW1 GSTT4 EDN3 GSC2 ZNF541 HCRT BTNL2 SPRR2F
CHRNA6 PTPN20 WNT10B MEPE SMPD1 RAD9B LY6S ITGAD ITGAL SPMAP2L TSPAN19 OR13G1 LRRC25 KCNV1 CIMAP1B STRIT1 DEFA5 PGR SLC38A8 CTRB1 GCGR ITGA8 SOST TRIM10 ZNF648
STOML3 GPRC5D SLX1A TMPRSS13 CD80 BNIP5 LOXL4 ICAM2 OR4E2 NRSN1 PLPP4 MEIG1 ZC2HC1B AMPD1 NEUROD1 CBLIF SLITRK1 DCAF8L2 TBC1D26 ANKRD33 TSPAN32 PLA2G4D ALOX5AP C11orf16 ALOX15B
CALML6 PHOSPHO1 C9orf57 TFAP2A EBF2 NUTM2A IL17REL THSD1 CASS4 SMOC1 SFR1 LYG1 CERS5 TBL1XR1 NECAP2 MARK1 WT1 EIF3L NPB OR2AG2 SARDH MAL2 RLIM KCNJ14 SPEGNB
EPN3 CD70 DAW1 WIPF1 ANKRD65 TMEM82 RGL4 HEPHL1 HRK SPDYE2 DDAH1 KLF11 ROBO1 CHST6 HCN4 GAS7 TTLL11 DMAP1 CLPX ZNF485 MRPL19 KLRB1 HPRT1 CDKN1B M1AP
MCOLN2 RCCD1 RAB11FIP2 HPS4 TSFM ARIH1 MTSS1 SPAG7 CPEB1 ZNF568 DTD1 SEH1L LOC122455342 NSMAF HNRNPL TCERG1

Decreased expression (98):
CNTD1, SLC5A2, RSPH14, COX7A1, SEZ6, FGF4, PGLYRP1, NPFFR1, LOC107986837, TIGD6, TP53TG5, IL17D, OPRK1, ASGR2, PADI4, SHISA8, CHRNB3, PPP1R14C, RRAD, TPH1, HLA-DOB, KLK4, FOXN4, GRIN3A, PTGFR,
PHF24, KALRN, HERC4, ZSWIM1, NOL11, NDUFS8, RRBP1, ANKH, ZNF774, PLEKHA5, NUP160, SLC26A2, ADGRD2, CDS2, ANKRD16, CNN2, PRPSAP1, CHCHD5, FKBP7, ACOX2, FLACC1, PPEF1, HSD17B10, DENND1B, SEC31A,
POMZP3, PSPN, FGF9, YIPF1, FOSL2, ZFP14, ITGA9, MAT2B, ACADM, HPCAL4, FMN2, FCRLB, CD164L2, POU5F2, SLC46A3, TEX11, SCNN1D, SYNPO2L, PNKP, MAIP1, AP1S2, PPP1R3B, ARL9, OTUD7A, RASIP1,
VWA5A, KATNIP, CLTA, ZNF845, FAM217B, PRMT7, MMADHC, SORCS3, THOC6, CELF2, CPE, CSPG4, BIN1, HEXIM2, TIGD7, STARD4, GPAM, EVL, PRKD3, YWHAE, PSMB9, UGP2, C9orf40
